Organism: Homo sapiens
Source: CM4AI KOLF21J CRISPRi Gene Perturbation Atlas, Harmonizome

Up-regulated genes (254):
ASB16 FAM187B LIX1 C18orf63 CXCR6 FCGBP CD80 PFKP OR2A42 TEX46 EGR2 LGI3 XKRX GMFG ERVV-2 PLCZ1 ST14 CCDC163 STX18 NOX3 SLC18A1 WIPF2 MBD3L3 GSTT2B PRR18
B3GALT4 ZNF273 SIX1 BDKRB1 CYP2C9 AANAT ABCC5 KIAA1755 LPA ST6GALNAC1 PDCD1LG2 FOLR1 NKAPL LRCOL1 TBPL2 GAGE10 FNDC9 MYO15A PLCXD3 ATP2B3 CIMAP2 AOX1 SULT1A2 REN ACYP2
GRIN3B AP2M1 SYCP2 HAO2 HHEX BTG4 TSNARE1 MRGPRX3 C8orf48 LAMP1 RNF112 CRHBP PRDM13 MAVS GTF2A1L ADRB1 TMOD1 HMX2 ZCCHC8 RIC8B HLA-DOB NIM1K NPY GPR37L1 PEBP4
ABCD4 TNNI1 CCNI2 LPAR5 SAMD14 RNF175 OR14A2 WT1 CD8A MINAR2 RETREG3 B3GALT2 MTIF3 C6orf52 C8orf74 FAM91A1 SMIM28 CPA3 PAX7 KLHL11 AZGP1 LOC124901449 METTL23 WDR64 IQCN
MAEL GLOD5 NR1I2 ERFL PNPT1 UGT1A8 FBXO15 DCAF12L2 PNKP CD300A ZNF556 RUFY4 ACAA1 AQP9 CA12 KCNN3 GPAT3 TMPRSS11D TAFA3 ANKRD11 OR51B5 VASH2 SIGLEC9 IGFL4 MS4A5
DCAF4L1 CNR2 TOR4A SPAAR TNFSF4 GSTT4 NDUFS8 CD34 ADGRA2 LEMD3 ABCB11 HCRTR1 TPPP2 RC3H2 TARS2 SPATS1 MACC1 FPR2 ANKRD61 ADAM20 ZBTB46 SLC45A2 PC C19orf67 RAET1G
TRPM1 AGER SCNN1D PLGLB1 FPR1 TUT1 GCM1 CGN ODAPH TM4SF1 PRDM1 C5orf24 CAPS CNKSR3 CAPSL PLIN1 HTR2B SCG2 OR3A1 TCEAL9 PGLYRP1 FXYD2 GSKIP THSD8 SPI1
MAST1 CD68 MYO7B MIA COL16A1 SLC22A9 ANKRD44 CLEC18B NPFF SNPH APOH WASHC4 IPCEF1 ZFP62 TRIM42 EHF ATG5 GIMAP4 STRC PF4 MID2 CSGALNACT1 TMCO6 SPG21 AHR
CFAP65 SIAH3 ABCC6 BPIFB4 GJA4 GGPS1 PSPN PTGFR POLR2M FAM163A SMYD3 TDRD1 BOD1 FGF19 RPL3L TP53TG5 FAXDC2 CFAP157 CGB7 TCF4 ERICH4 FSCN2 LYPD1 REEP2 PGBDF
AKR7A3 ITGB2 ALAS2 FAM237A C15orf62 THYN1 TCN1 TMEM150A CRH SERPINA5 MGA TMEM255A MT1M FOXN4 APOBEC2 GATA2 C3orf22 XPR1 ABCB10 ZPLD1 NDP GNGT2 SSBP4 CCDC27 DDTL
OAS3 CDC34 FLI1 GPR12

Silenced gene: ZNF560
